Gene list: Bithionol-59 mg/kg in Corn Oil-Rat-Bone marrow-0.25d
Species: Rattus norvegicus
Database: Enrichr library DrugMatrix
Set type: genes differentially expressed in rat or human cells and tissues after a compound
Resource: https://ntp.niehs.nih.gov/drugmatrix/

Up-regulated or higher (299):
Wbp2 Tnfsf12 S100a9 Lman1 Inhbe Asns Adora1 Leng9 Cndp1 B3gnt7 Pip5k1c Dazap1 Suox Abtb2 Hpn Exoc3l4 Papss1 Trnt1 Serp1 Dpf1 Pola2 Capn9 Thpol1 Cd320 Bcas2
Polr2i Sdhb Prf1 Slc6a18 Hemgn Nrbp1 Ddx27 Hbs1l Tmem41a Ebf1 Ppm1f Vipr1 Chst10 Smad5 Cotl1 Atp6v1c1 Kcna2 Usp21 Faap24 Cmtm7 Tnf Puf60 Ptgds Tmem134 Rmnd5a
Plac8 Gsta2 H2az2 Adra1d Grik5 Popdc2 Ghdc Spp1 Ampd2 Bloc1s2 Slc39a4 Hcfc1r1 Ndufb8 Fth1 Gatad2b Srrm2 C1qa Acp5 Pld2 Lsp1 Atp1a3 Setd1a Stmp1 Amfr Lyz2
Mpp1 Eef1b2 Septin1 Tmem256 Rai14 Mrps11 Efnb3 Khk Glp2r Abhd8 Pcyt1a Spc24 Fcna Scn4a Slc25a33 Psmd4 Dusp2 Glmp LOC100125365 Tmcc2 Slc14a1 Katnbl1 Grn Alox15 Rps17
Prelid1 Cyp2c22 Pcolce Rhog Chd3 Brd2 Asic3 Tmem158 Col1a1 Slc7a7 Mgat1 Ibsp Tbca Otud3 Grpr Zranb3 Isca1 Pkd2 Mag Arhgap8 Foxa3 Tsen34 Glod5 Ubqln4 Syk
Pts Rnf10 Anapc15 Banf1 LOC641523 Fcf1 Tcp11l2 Rps11 Folr1 Gorasp1 Slc14a2 Vps51 Fam89b Ppp1ca Anapc11 Dusp5 Psmd13 Plbd1 Creg1 Vdr Hspa8 Rnd2 Cox7a2l Vamp4 Itm2c
Baat Pik3cd Slc6a8 RGD1563521 Psmd11 Gtpbp2 Sars1 Jun Deaf1 Psmb10 Cish Cxhxorf38 Map4k3 Pcmtd2 Cbx5 Ccng1 Pfkl Ptpn7 Tpsb2 Spon2 Usp2 Gss Rpl39 Tyrobp Slpi
Smcp Fmnl1 Txnip Limd2 Gldc Sparc Fam111a Psmb3 Rhoc Arl4a Gda Mmp2 Capn15 Col9a2 Mrps5 Serpini2 Smco4 Adam10 Stx1b Kti12 Pklr Nptxr Adora3 Gpx3 Emc6
Slk Shmt2 Prph Chrna1 Farsb Bnip3l Nlgn2 Ran Cdkn3 Il10ra Pycard Ptprj Ccr5 Lamp1 Isca2 Pcsk7 Atg101 Copb2 Polr2c Dpm2 Mgat3 Rpl35a Hal Sh2b1 Aldh1a2
Rbm3 Tmem223 Or7a38e Trappc1 Rps3a Dennd4b Alox5ap Adgre5 Erp29 Lgals1 Med1 Ypel3 Sft2d1 Bach1 Cnn2 Sms Nipsnap1 Cd53 Exosc2 Micu2 Dhrs1 Pabir1 Jkamp Ddx24 Mcpt1
Prpsap2 Slc5a5 Akr1a1 Padi3 Rapsn Neu2 Tmem222 Akap4 Lrba Mbd3 Tnc Atp6v0b Anapc2 Ywhag Ppp4r3a Dapk1 Ptpn18 Serpina3m Rgr RT1-Da Clybl Pecr Eif3h Sert1 Iqgap3
Zfp787 Carhsp1 Pglyrp1 Pgap6 Arl5c Id3 Mob2 Baz1b Ltb4r H1f0 Ncoa3 Kmt2b Map2k5 Kifc1 Nr0b1 Orm1 Adra1b Extl3 Arpc1a Btg2 Cyp1b1 Smox Alpk3 Ptp4a3

Down-regulated or lower (301):
Mki67, Rbm8a, Thada, Ypel4, Rpl6, Rps8, Emb, Rack1, Hopx, Dock8, Bcap31, Pnp, Gdi2, Tpt1, Tmem14c, Ttyh3, P4hb, Ccl6, Atp5f1a, Ddx6, Mmp14, Cdkn2c, Tmed9, Bpgm, Stk10,
Tmed7, Hmgb2, Usp33, Eif4e, Cox5a, Prr13, Csrp1, Cfl1, Psmc2, Itpa, Ceacam9, Fbxl5, Mrfap1, Haus4, Cd48, Rbm10, Cd36, Fech, Ldha, Rab27a, Arhgdib, Mdh2, Ltap1, Rab5if, LOC685548,
Cavin2, Acta2, Cycs, Ap1s2, Gnb1, Arrb2, Lgals3, Ca2, H2ax, Taldo1, Nup107, Serf2, Ppp1cc, Zfp36l2, Nedd4l, Rab8b, Pmpca, Ucp2, Tnfsf13, Dstn, Eif5, Tubb4b, Rmi1, Pgam1, Pgk1,
Psmc1, Rpl10, Hipk1, Ppif, Prdx2, Txn1, Xpo1, Atp5f1c, Hnrnpa1, Hspe1, Casp2, Lig4, Rb1, Topbp1, Minpp1, LOC120102456, Arap1, Bst1, Atp5mc3, Serbp1, Afg3l2, Anapc5, Ssr2, Atp2b1, Rere,
Dnpep, Tollip, Ndel1, Wdr1, Uba2, Rps6, Snx5, Sptbn1, Ahcy, Cdc50a, Glul, Tln1, Snrnp27, HIAT1, Rpl32, Hspa5, Kmt5a, Selenof, RGD1561181, Cltc, Top1, Dusp7, Ube2j2, Msl2, Myh9,
Igfbp5, Acaa2, Sec11a, Pacc1, Nedd8, Arl6ip5, Derl1, Msh2, Xpo7, Arf5, Pon2, Rpia, Notch2, G3bp2, Lypla2, Sub1, Emc10, Cdk1, Anp32e, B3GNT1, Rrp7a, Atp6v1a, Phb2, Gadd45a, Pck2,
Ldhal1, Ptpn11, Stmn1, Macroh2a1, Eif5b-ps1, Ccz1, Pdia3, Slc30a9, Rbm39, Srgn, Zfand6, Sdcbp, Ndufb5, Psma5, Pacsin2, Diaph1, Uso1, Atp5mc1, Usp14, C1qbp, Atp5pb, Nkg7, Wdr13, Alad, Ankrd13c,
Pcbp1, Bzw1, Tln2, Ap2m1, Canx, Atp6ap2, Mier1, Clns1a, Incenp, Mpst, Ifngr1, Smc3, Secisbp2l, Gclm, Ranbp9, Tprg1l, Ptpn6, Ncapd2, Ppp1cb, Rpl10a, Ctbp1, Raly, Alas2, Fbxw5, Nup210,
Memo1, Lsm14a, Tuba1b, Ivns1abp, Rpsa, Ola1, Sf3b3, Btf3, Cd44, Tpr, Anxa1, Nfe2, Atp5mf, Sod1, Inpp5b, Nme2, Ccna2, Atp1b3, Hk1, C17h6orf62-ps1, Psma6, Slc40a1, Dnajc8, Cdc25b, Sdhd,
Cr1l, Rnf130, Hnrnpm, Immt, Ceacam1, Urod, Srsf5, Sh3bgrl3, Cept1, Cyp1a1, Ybx3, Brox, Sltm, Hprt1, Dnaja2, Zc3h15-ps3, Dek, Hp1bp3, Ppp1r9b, LOC366772, Rab6a, Jchain, Vdac2, Tcp1, Rbbp7,
Usp32, Rps15, Cd63, Cxxc5, Rrm1, Ube2b, Cs, Stradb, Npy, Hmgn1, Rpl23, Tpm4, Npm1, Kel, Copa, Ndufa5, Stt3b, Rnasek, Cdc42, Eif4a1, Snrpb, Cenpt, Rbis, Arf4, Calm2,
Hnrnpk, Rps19, Tagln2, Dnajc9, Trim27, Prps1, Slc25a3, Swi5, Lage3, Prg2, Dnmt1, Babam2, Tmed2, Nipsnap3a, Gmfg, Rps10, Nedd4, Tfrc, Fam117a, Vdac3, Snrpel1, Dync1i2, Mknk1, Snw1, RGD1564906,
Sec11c
